Organism: Homo sapiens
Source: Enrichr library LINCS L1000 Chem Pert
Set type: genes differentially expressed after treatment with a drug or compound
Resource: https://clue.io/

Up-regulated or higher (119):
AASS ABCA1 ACTB ADAM20 ADAMTS8 ADRB3 AIMP2 AMPD1 AMPD2 AMT AMZ2 ANKRA2 ANKRD12 APOE APOO APPBP2 ARHGEF2 ASIC2 ATP5F1D ATP5MJ ATRAID BAP1 BGN BNC2 BTD
BTN3A3 C11orf71 CA14 CACNA1I CALM3 CCDC25 CCDC59 CCR3 CD4 CD40 CD81 CDH15 CDK5R1 CDV3 CEP104 CEP97 CHST3 CILP CLN3 CLOCK COMT COQ8A CRABP1 CTDP1 CUL5
CYLD CYP4F11 DCLK1 DEFB1 DICER1 DPYSL4 EDEM3 EDNRB EP300 ESR1 FN1 FNBP1 FOSL2 FOXF1 GAPDH GLP2R GNG13 GPR22 GULP1 HADHA HAUS5 HCG4B HEMK1 HNF4G HSP90B1
HSPH1 IQGAP1 ITGBL1 KALRN KLHL21 LOXL1 MBOAT7 MELK METTL4 MPIG6B MVB12B MYRF NOC2L NPR2 NREP OAT P4HTM PCM1 PGRMC1 PHGDH PIGF PKP3 POLG2 PPIL2 PPP6C
PRCP PRKCQ PSIP1 PTK2B RAD50 REG1CP RITA1 RPAP1 SKIC2 SNX6 SPAG7 STIMATE SYNGR3 TMEM97 TPI1 TRIM13 WASHC3 ZNF586 ZW10

Down-regulated or lower (95):
- GUF1 (GTP binding elongation factor GUF1)
- CHST3 (carbohydrate sulfotransferase 3)
- OGT (O-linked N-acetylglucosamine (GlcNAc) transferase)
- FN3K (fructosamine 3 kinase)
- IDH3G (isocitrate dehydrogenase (NAD(+)) 3 non-catalytic subunit gamma)
- NGRN (neugrin, neurite outgrowth associated)
- GZMK (granzyme K)
- ASGR2 (asialoglycoprotein receptor 2)
- CIZ1 (CDKN1A interacting zinc finger protein 1)
- ABCD1 (ATP binding cassette subfamily D member 1)
- BCL6 (BCL6 transcription repressor)
- APOC4 (apolipoprotein C4)
- OXCT1 (3-oxoacid CoA-transferase 1)
- CASP3 (caspase 3)
- PVR (PVR cell adhesion molecule)
- NR2E3 (nuclear receptor subfamily 2 group E member 3)
- EFCAB14 (EF-hand calcium binding domain 14)
- BRD3OS (BRD3 opposite strand)
- CAPG (capping actin protein, gelsolin like)
- CLTA (clathrin light chain A)
- BCKDHB (branched chain keto acid dehydrogenase E1 subunit beta)
- FZD9 (frizzled class receptor 9)
- TMEM132A (transmembrane protein 132A)
- TIMM17B (translocase of inner mitochondrial membrane 17B)
- KLK13 (kallikrein related peptidase 13)
- ENDOU (endonuclease, poly(U) specific)
- BRCA2 (BRCA2 DNA repair associated)
- GUK1 (guanylate kinase 1)
- IFT122 (intraflagellar transport 122)
- GRB14 (growth factor receptor bound protein 14)
- TOX4 (TOX high mobility group box family member 4)
- CSTF1 (cleavage stimulation factor subunit 1)
- APAF1 (apoptotic peptidase activating factor 1)
- BAD (BCL2 associated agonist of cell death)
- C2CD2 (C2 calcium dependent domain containing 2)
- RASA1 (RAS p21 protein activator 1)
- IL1B (interleukin 1 beta)
- CLINT1 (clathrin interactor 1)
- DCAF6 (DDB1 and CUL4 associated factor 6)
- GABPB1-IT1 (GABPB1 intronic transcript)
- PVALB (parvalbumin)
- COPB2 (coat protein complex I subunit beta 2)
- CD24 (CD24 molecule)
- IMPDH1 (inosine monophosphate dehydrogenase 1)
- ID2 (inhibitor of DNA binding 2)
- ELK4 (ETS transcription factor ELK4)
- GNA11 (G protein subunit alpha 11)
- DECR2 (2,4-dienoyl-CoA reductase 2)
- LOC100507009
- GABRG2 (gamma-aminobutyric acid type A receptor subunit gamma2)
- CACNG2 (calcium voltage-gated channel auxiliary subunit gamma 2)
- GRK3 (G protein-coupled receptor kinase 3)
- BID (BH3 interacting domain death agonist)
- FZR1 (fizzy and cell division cycle 20 related 1)
- ENC1 (ectodermal-neural cortex 1)
- PSME2 (proteasome activator subunit 2)
- LMX1B (LIM homeobox transcription factor 1 beta)
- DTNA (dystrobrevin alpha)
- JADE2 (jade family PHD finger 2)
- SCARB1 (scavenger receptor class B member 1)
- SUGCT (succinyl-CoA:glutarate-CoA transferase)
- AGGF1 (angiogenic factor with G-patch and FHA domains 1)
- GALR3 (galanin receptor 3)
- ATP8B2 (ATPase phospholipid transporting 8B2)
- DUSP3 (dual specificity phosphatase 3)
- SMNDC1 (survival motor neuron domain containing 1)
- ARL4A (ARF like GTPase 4A)
- CD84 (CD84 molecule)
- DSP (desmoplakin)
- BTN3A1 (butyrophilin subfamily 3 member A1)
- LSR (lipolysis stimulated lipoprotein receptor)
- PCLAF (PCNA clamp associated factor)
- AUH (AU RNA binding methylglutaconyl-CoA hydratase)
- DPT (dermatopontin)
- CADM3 (cell adhesion molecule 3)
- GP2 (glycoprotein 2)
- CBX8 (chromobox 8)
- BMAL1 (basic helix-loop-helix ARNT like 1)
- KRT31 (keratin 31)
- ART3 (ADP-ribosyltransferase 3 (inactive))
- ADAM5 (ADAM metallopeptidase domain 5 (pseudogene))
- OLFM1 (olfactomedin 1)
- GPR161 (G protein-coupled receptor 161)
- AURKA (aurora kinase A)
- RECK (reversion inducing cysteine rich protein with kazal motifs)
- PSME1 (proteasome activator subunit 1)
- KIF22 (kinesin family member 22)
- STAT5B (signal transducer and activator of transcription 5B)
- GAR1 (GAR1 ribonucleoprotein)
- CDC25A (cell division cycle 25A)
- CD3E (CD3 epsilon subunit of T-cell receptor complex)
- MAPKAPK2 (MAPK activated protein kinase 2)
- GFI1B (growth factor independent 1B transcriptional repressor)
- CNOT4 (CCR4-NOT transcription complex subunit 4)
- ANGPTL4 (angiopoietin like 4)

Gene set: CPC005 VCAP 24H-bntx maleate-10.0
